# ANAPC1

Organism: Homo sapiens
Source: CM4AI KOLF21J CRISPRi Gene Perturbation Atlas, Harmonizome

Up-regulated genes (407):
ERCC1, MFSD6, HNRNPA0, MYOCD, NUTM2E, TFPT, DCST2, RPL21, AKAP3, CCND3, MRPL58, ZNF777, ASAH2B, TFPI2, TCP11L2, CCNP, CNGA1, NSL1, E2F2, FAM13C, ITPKB, CARMIL3, LHX5, KCNJ14, AJUBA,
HSPH1, MTTP, SEMA4F, SPIB, RPL36A, PIP5K1C, ASNSD1, ABCC8, CEP290, ARHGAP24, CRIPTO3, ASTE1, SEPTIN4, ZNF385C, E2F8, C9orf40, SLC27A2, PCDHGA6, SPTBN4, ACSS1, PABPC1L, ARHGEF25, FBP1, NRP1, IL20RB,
SRPX, SLC16A13, AVPI1, NABP1, CUBN, LRFN5, TARS3, ATP6V0A4, GLS2, LYSMD2, SPDYE21, PHB2, RUMY2, RING1, HLA-DPB1, TMEM33, SAXO6, MYO3B, MICALL2, NPHS1, IGSF11, DOK7, KLF8, RELN, FA2H,
SP8, HAPLN1, FCRL5, URM1, ERN1, SHISA2, ASTL, SORCS2, BEND6, ANKRD45, HYOU1, FZD8, IQCC, TMEM140, PERM1, UBQLN1, MICOS10-NBL1, GALP, MAST3, SPMIP2, PCDHA5, SFT2D3, BTRC, KIFC2, ABCB6,
FOXA3, SLC26A8, HGF, TEX22, LIG3, SERF1B, ZNF350, ZNF593, RNFT1, SEMA3D, CD55, GRIK3, MRPS23, ATXN7L2, TTLL9, C2orf15, NPSR1, RUMY4, MIEF2, NT5C2, YWHAE, CADM4, RDM1, CUL9, SYCE1L,
RPS5, C8orf58, SLC17A9, CFAP100, KLLN, AGAP5, BAMBI, LRCH4, SMC2, SMARCE1, FBXL3, RBP2, TMEM222, ZNF629, PTPN13, VWA5B1, DCDC2, SOX21, CERK, SERTAD1, GPS2, IER2, PNMA2, CAPN6, FN3KRP,
TCF7, CTSA, CCDC200, FASTKD3, BFSP1, ZNF404, PGGHG, RUBCN, ACKR4, PPM1E, PLPPR2, DDIT4L, TAS2R20, LHCGR, PDZD7, CLDN15, LDLR, TAGLN2, FAM156A, ZNF845, BCO2, FRZB, CHST13, WNT3, IRF2BP1,
NR2C2AP, MRPS9, SAT1, HELB, NANOGP8, TMEM106A, NPAS2, USP42, TUBGCP6, HSPA4L, BEGAIN, NR1H3, RBM46, TECPR1, CIAO3, GMIP, SLC51B, ATP8B4, FAM78A, VIPR1, CCL28, EXOC6, GLRA1, CETN3, CDX4,
METRNL, RBM20, ZSCAN29, NECAB1, CA5B, MEOX2, UBXN6, SACK1G, RPL24, ZNF71, RNPC3, SMARCD3, TRIM69, TUBA1C, CDH9, SLC30A8, NFKBID, TUBB4A, AFG2B, AURKC, PANX1, AADAT, CCDC102B, BPGM, APCDD1L,
CACNG5, TUBA8, HYAL3, LMBRD2, B4GALT7, KRI1, POLDIP2, KLF9, BANF1, MRPS2, LTN1, PCYT1A, HRK, CXXC4, FAM162A, SLC26A5, SLC6A12, GJB7, NAGK, XKRX, IRAG1, GLIS3, SPDYE5, AKTIP, ICA1,
ERCC5, ZCWPW2, MLF2, FKBP9, INKA1, SOX10, NUDT22, PINLYP, KDM3A, ILF3, GRIP2, JHY, TRPV4, CLMN, GNG11, VWA3A, FAM135A, DEDD2, PARP16, NRCAM, DCAF4L1, C1QL1, DHRS13, ZNF792, TMEM129,
BATF3, BRD3OS, LRRC63, DRP2, PON1, ZNF230, PPIA, FLACC1, NAT16, CRIP2, ZNF174, FOSL1, PNMA1, TKFC, POLR3F, MOB3A, ZNF177, IDNK, ADRA1D, TMEM217, OXT, C9orf153, SAPCD2, CLN5, TACC2,
NRSN2, COLQ, GOLPH3L, GGCT, CDC50B, APBA1, CORO6, KLF15, APOBEC3B, MYL5, SFTPB, CCDC14, TCTN2, PROCR, GPHA2, SNX10, SPHK1, C10orf143, MEX3D, PDZK1, H2BC5, MTMR8, GOLGA6L7, GPSM3, ACADS,
PREX2, STMN2, BMI1, ZNF32, RSAD2, RGS19, FAM24B, TAPBP, IQSEC3, CAPN12, UNC93A, F12, DXO, KPTN, FMNL1, SNTA1, GSTM3, CSTF1, TNFRSF10C, PCDH19, FKBP2, NPIPB2, KDF1, AFM, ILDR1,
SPAAR, ZNF382, ASIP, IL10RB, TRIM62, ZFP14, RHEBL1, IGSF23, CCDC80, OLFML2B, RAPGEF4, PLCL1, HERC6, EML3, CDO1, RNF113B, KNDC1, NMB, ZNF446, BTK, NFS1, NOC4L, CFAP410, CFAP58, MROH8,
B4GALT1, CNOT8, GTSF1, SH3RF3, NEFH, KCNJ6, KCND1, EXOC1, CRY2, CEP19, NBPF1, TIPARP, DRC10, GPSM1, XPA, MAP3K8, C19orf38, MFNG, DPH1, GPR139, MEX3B, ANKRD24, TMEM74, RTL8A, IL6R,
OSBPL7, GPRC5C, PCDHGA5, HTRA3, HID1, ZNF469, KLB
